Organism: Homo sapiens
Source: Enrichr library LINCS L1000 Chem Pert
Set type: genes differentially expressed after treatment with a drug or compound
Resource: https://clue.io/

Up-regulated or higher (3):
- AURKA (aurora kinase A)
- NOTCH1 (notch receptor 1)
- PRPF4 (pre-mRNA splicing tri-snRNP complex factor PRPF4)

Down-regulated or lower (3):
BMP3, HUNK, ITGB4

Gene list: CPC019 VCAP 6H-BRD-K82524003-10.0
